# CB-82-PL01_1uM

Organism: Homo sapiens
Source: Harmonizome dataset NIBR DRUG-seq U2OS MoA Box Gene Expression Profiles
Set type: drug perturbation
Association: gene-drug perturbation associations by differential expression of gene following drug perturbation
Measurement: gene expression by RNA-seq

Dose=1uM, N-(4-((6-(Cyclobutylamino)-9H-purin-2-yl)amino)phenyl)-N-methylacetamide, Syk Kinase Inhibitors targeting SYK (Novartis, 9863278)

Increased expression (116):
CDPF1, RPLP1, TNNI3, CRYAB, FTH1, PHLDA3, RPL28, MYL2, PHPT1, RPL19, CCNI, RPS19, TMSB10, RPL13A, RPL37, SERF2, RPS11, CLPTM1L, CD70, C19orf33, RPS10, S100A6, IGFBP7, BAX, GPX4,
COX6A1, SQSTM1, HRNR, SMIM29, GSN, MAPK10, TIMP1, RPS13, MRPL13, TRAF4, FDXR, TPT1, TP53I3, SHC1, MAGED2, SLC48A1, PFDN5, RPL18A, MIMS2, RPL38, RPS15, RPL4, BEST1, RPL12, RPS18,
PHGDH, PARD6G, S100A10, ASS1, RPS4X, PLXNB2, CCND1, GDF15, RPL3, SDC4, RPL18, RPL15, PTRHD1, RPS16, TINAGL1, PTMS, SCARA3, MYL12A, BLOC1S1, RPL36, VPS28, RACK1, POLD4, ITGA3, RPL35,
PRDX5, ID1, S100A13, TLE5, RPL10A, NQO1, MPG, EPHA2, PPP3CA, SMDT1, RNASEH2A, S100A2, BCL2L1, RPS9, PLCD3, ETHE1, LRP10, UBC, EEF1D, LY6E, UBB, ITM2C, NPC2, CCND2, RHOC,
BBC3, MT3, TMEM258, TXNRD1, NDUFA3, PIDD1, CLIC5, MYL9, RPL29, RPS27, RPS3, RPL5, SELENOW, ITGB5, RSL24D1, FTL

Decreased expression (76):
JPT1 BIRC5 UBE2C RRM2 PSMD2 EIF6 MTCH1 PDLIM1 DTYMK TPI1 CCT7 RAN HNRNPAB SLBP COTL1 MELK TPM1 WFDC3 CSE1L CALB2 ENO1 DNAJC5 GLS2 HSPA1A CNN1
XRCC6 PARP2 DCUN1D5 MTHFD1 CYCS CTSC DNAJC9 RANBP1 PPIF LOC112694756 JPT2 MCM3 CMSS1 DSN1 IPO4 EDARADD HSP90AB1 DENR KRT75 BBS7 FTSJ3 DNAJB1 DNMT1 HNRNPA2B1 COIL
PSMD8 MRPS34 TACC3 PFDN1 NTHL1 NF2 PCLAF CCT6A SRSF2 LDHA TFRC CENPM DNAJA1 AURKA SRMS ZMYND19 PSME3 EEF1A2 CDK4 GAR1 ENTR1 MCM7 KRTAP2-3 KCNMA1 ATOX1
ANAPC5

Link: https://pubchem.ncbi.nlm.nih.gov/compound/9863278
